# CPC013 MCF7 6H-BRD-K93578426-10.0

Organism: Homo sapiens
Source: Enrichr library LINCS L1000 Chem Pert
Set type: genes differentially expressed after treatment with a drug or compound
Resource: https://clue.io/

Up-regulated or higher (41):
ABCA4, ABCA5, ABCC6, ACTL7A, ADH5, AHR, AK2, ALPG, ATP2A3, CARMIL1, CCDC144A, CDH3, CDK18, CLCNKB, CLN5, CRY2, DBH, DCAF10, DCAF11, DKK3, DPF2, DYNC1LI2, ECE2, EPM2A, FOXM1,
FUBP1, GRK6, HSD17B11, IGHM, ITGB3, KAT8, KRT31, NAV2, NPBWR2, NR2F6, PLS1, PMP22, PPP2R5D, PTK2B, TLE6, ZNF132

Down-regulated or lower (16):
WASHC3 ATRN DCP1A CPNE6 ABHD2 FBXW12 ASGR2 CCDC40 HCG4B TUBB6 CSN1S1 ANO10 CCDC33 NOSIP CDC45 TFDP1
